Set: PRKDC knockdown 96h HEPG2
Species: Homo sapiens
Database: Enrichr library L1000 Kinase and GPCR Perturbations
Set type: genes differentially expressed after knockdown, knockout, mutation or overexpression of the named gene
Resource: https://clue.io/

Up-regulated or higher (300):
ABCC9 ADAMTS7 ADCYAP1R1 ADGRE3 AFG2B AGAP2 AGRP AIPL1 AIRE AKAP17A ALX3 AP4S1 AP5Z1 ARHGAP1 ARPIN ARSD ARSF ASIP ASMTL-AS1 ATG4B ATP6V0A2 AVPR2 BCL2 BMP3 BMX
BPNT1 BRSK2 BTRC CACNA1H CACNA1I CACNG2 CARD14 CASP2 CCDC134 CCDC82 CCNJL CCT8L2 CDK17 CDKL5 CDKN2D CFAP74 CHST8 CLCN1 CLCN4 CLDN14 CLDN6 CLK3 CLTA CMKLR1 CNOT4
CNR1 CNTN2 CPNE7 CRHR1 CRX CRYBA1 CRYBA4 CRYBB1 CSF2RA CXCL2 DCC DCLRE1B DDX28 DGKG DHDDS DHX58 DISC1 DKFZP434A062 DLG4 DMC1 DMWD DNAH17 DNAJC4 DR1 DSTYK
DTX3 ECE2 EDC3 ELL EMX1 EPHA3 EPHA5 ESRRB ETFB ETV7 FAM215A FBXL18 FGF12 FKRP FLJ20712 FOXD3 FOXH1 FOXN1 FOXP3 FURIN GBX1 GCK GCM1 GH2 GHR
GLRA1 GNAT1 GOLGA6A GPATCH3 GPD2 GPR162 GPR25 GPR37L1 GPR50 GRIA4 GRIK1 GRIN1 GRK1 GRM2 GRTP1 H2AC15 HAAO HCRTR1 HDGFL3 HEXA-AS1 HINFP HPS1 HUNK IDUA IFNA2
IFNA6 IGSF9B IKZF1 IKZF4 IL21R IL23A IL4 IL5RA ILRUN IMPG2 INTS1 IPPK JAK3 KCNAB3 KCNC4 KCNJ14 KCNJ9 KIF2A KLF17P1 KLHL26 KLHL35 KLK1 KRIT1 KRT19P2 KRTAP4-7
KSR1 LAMA1 LILRA5 LIMD2 LIMK1 LIN7A LINC02249 LINS1 LLPH LOC100130331 LOC646934 LONRF3 LTB4R2 LZTS1 MAGEB3 MAP3K13 MAPK8IP2 MAU2 MC3R MED20 MEF2D MKLN1 MMP25 MTF1 MTOR
MUL1 MUSK MYH15 NCK1 NCR1 NEU2 NEURL1 NEUROD4 NEUROG1 NFKB2 NHLH1 NMT1 NR2C2 NR3C1 NUP50 OAZ3 OCLM OR1F2P OR7A17 OR7C1 OR7E24 PAX3 PCDH1 PCDHB1 PCDHB8
PCDHGA9 PCSK7 PCYT1B PDC PDGFB PDX1 PHF1 PHKA1 PI4KB PLCH2 POLG POU6F1 PPAN PPARD PPP4R4 PRKACG PRO2964 PTGDR2 PTPN22 PVT1 PYGO1 R3HCC1L RARA RASGRP2 RASSF8
RBBP9 RBM48 RENBP RFPL3 RNF5 RPP14 RPS2P45 RRN3P1 S1PR2 SAA3P SACK1E SATB1 SCAND2P SCN2B SLC13A2 SLC22A13 SLC22A14 SLC35A3 SLC45A2 SLC5A4 SLC6A7 SMG8 SNTG2 SP2 SPACA1
SPAG11A SPATA1 SQSTM1 SRF SSTR1 SSTR2 STAM2 SUGP1 SUPT7L SYP SYT12 TAOK2 TBCC TBR1 TCL6 TERT TEX15 TIMM8A TJAP1 TMEM238L TNFRSF9 TNP2 TNR TOX4 TPSD1
TRD TRGV5 TRIP11 TRPM3 UBR2 UCP1 USH2A VAC14 VPS33A VPS50 WAPL WDTC1 WIPI2 WIZ WNT6 YY2 ZBP1 ZBTB7A ZER1 ZFHX2 ZFR2 ZKSCAN5 ZNF787 ZSCAN2 ZZEF1

Down-regulated or lower (300):
ENTREP3, RPS3A, BMPR1B, TAAR5, OXCT1, SH3PXD2A, PEG10, TRAPPC12, EIF4G2, TMCO1, FKTN, KLF12, BRD8, ZNF460, NHLRC2, XPA, RABL3, NEK1, SH3TC2, EIPR1, EXOSC7, FCN2, MON2, CEP97, HSBP1,
EEF1A1, SFSWAP, DGCR11, MMP20, DZIP3, DCAF4, ARMH3, PAPOLG, CARF, H2AP, RPL19, RPS27, ACTR2, POLR2I, MLLT10, FUBP1, BCL9, FAM186A, CBX8, DYNC2LI1, RPL31, RPS28, NOL12, CPNE3, NUDT21,
RXRB, IFNA4, EEF1G, RPLP0, ERG28, ANAPC1, PPP4R3A, RPS3, LOC51145, NME1, BLVRA, PIGN, DRICH1, FN1, TRBV10-2, LMX1B, BUB3, SNX29P2, CNOT1, ZNHIT3, LMO7, ABCA11P, DRC3, RPSA, NEU3,
BMP8A, HNRNPUL2, TRPV1, LRP6, TMEM109, CTSD, SNTB2, NSUN6, CEP250, SPEF1, FOXI1, IRGC, RPL32, N4BP2L2-IT2, USP48, TTC28, SCN5A, SSTR4, TSR3, UQCR10, DNM1, RPS20, FAM13C, LRP5L, RBL2,
RTCB, LMF1, RPS18, PTPN12, DELE1, TNKS, URB1, LOC100506469, VPS13B, ONECUT2, HNRNPDL, POLR2C, CFDP1, LRRC75B, PDE6G, GRIK3, ACTMAP, RPL39, DNAJB12, GLMN, S100PBP, RPS4X, PCDHA2, RPL30, NECTIN1,
LUZP2, HYMAI, HLCS, C5orf15, RPS29, LMCD1, RPL13A, ASXL1, NUP88, MRPL19, CRHR2, TPGS2, UNC93A, P3H1, RPL7A, SF3B1, OR1A1, PTPN1, OSGIN2, SLC11A2, ATP7A, SYPL1, AMBN, SOCS3, RPL5,
PDHB, ONECUT1, SEMA3D, ATMIN, CIAO1, SNRNP40, BLTP1, KARS1, DIS3, PRKDC, CBR4, SEPTIN11, CHD9, ACLY, OPA1, TMEM80, RPS24, NME7, IL1RAPL2, RAD50, RPL15, WDR59, TRPC6, MEG3, LATS1,
HTR3B, RPLP1, MACROH2A1, NAB1, SYNPO2L, B9D1, ATP5F1C, ALLC, NRXN3, SPAG7, RPS23, EIF4G3, CCNT2, MAP3K8, KLHL29, NEDD4, TTLL5, SMARCA5, TAF9B, LINC01558, PLP2, MIA, RPGRIP1L, LIMD1, H4C6,
PNISR, RPL41, PACC1, IFT25, RPL3, DCTD, PRSS12, TBX5, LOC100506653, DIAPH2-AS1, GABRR1, UFSP2, RPL34, ATF7, NDUFA2, B4GALT6, ADARB1, EPB41L1, LAMA4, P4HA1, PROS1, ZNF480, NRTN, TIPRL, YTHDC2,
PRX, ARL2BP, BTK, SCUBE3, SCIN, NOCT, CTDSPL, CORT, CNTN6, RPS13, DMAC2L, PUS7L, YIF1B, LOC100294145, WNT8B, RPL27, LRRC36, SLIT3, LDAH, ULBP1, KIF26B, OPRM1, PDZD7, GP5, ZNF287,
FZD9, RPL9, TTC21B, MAK16, AGBL2, SGPL1, MRM1, RPL23A, CIAPIN1, CACNG5, SRSF11, CDC14A, MYLK3, LEPR, GCAT, DHX35, C2CD5, TRMT1L, SEMA6B, GML, KLRA1P, TPT1, ZKSCAN8, CCDC25, RBM26,
HNRNPA3, RPL24, PRP4K, MYC, GP6, NUBP1, RPS6, ZCWPW1, EVC, OBSL1, DIDO1, LOC100131532, PPIA, PSME3IP1, PSMA7, RUNX2, MRC2, TYMS, TLE4, RPL22, OXA1L, CDKL2, LOC100507164, HSD17B10, RPS10
